RASSF3
Homo sapiens, Harmonizome dataset CM4AI KOLF21J CRISPRi Gene Perturbation Atlas

Ras association (RalGDS/AF-6) domain family member 3. The RAS oncogene (MIM 190020) is mutated in nearly one-third of all human cancers. Members of the RAS superfamily are plasma membrane GTP-binding proteins that modulate intracellular signal transduction pathways. A subfamily of RAS effectors, including RASSF3, share a RAS association (RA) domain.[supplied by OMIM, Jul 2003] (NCBI Entrez Gene Database, 283349)

Set type: gene perturbation
Association: gene-gene perturbation associations by differential expression of gene A following perturbation of gene B
Measurement: gene expression by RNA-seq

Increased expression (208):
H4C1, GRIN2C, CORO6, MYL7, ZMYND12, BTC, TWIST1, TBX22, TBC1D3L, ZAN, SLC5A8, CDH15, RAB36, SPATA22, KIF4B, TRPM5, ADAM12, VTCN1, GDPGP1, LRG1, LOXHD1, VSX2, PHYHIPL, ZNF491, GPR52,
ACR, ZNF503, P2RY4, SLC6A7, HNF4A, GABRA4, NYAP2, HLF, COL19A1, TPBGL, PSMA6, HPCAL4, IGFL3, CD300A, CEP295NL, MSC, RSPO3, LBP, PBOV1, SPINT3, CYP4F12, DSG3, KCNJ8, RAP2A, BSND,
CELF3, DHX57, MRPL53, PDYN, SLC35G6, HES4, HES3, GSG1, LITAFD, GIPC3, CEP162, GBP6, ZAR1, AVPR1B, SPEM1, SEMA4D, MLN, TMEM126A, NFIX, AFDN, TTLL13, MDFIC2, GNG5B, CIBAR2, CLEC20A,
GSTT4, TPRX2, MPIG6B, CCN5, DRC5, CEACAM8, SMPX, ZIC4, CXCL16, TMCO2, THPO, TRIM60, MAP1LC3C, IFIT2, PCDHA7, LIPC, NHLRC4, FBXW10, FAM186B, WDR64, TTR, HNF1B, PCDHGC4, WNT9B, OR10AG1,
FAM131C, VCX3A, CEP131, RS1, IPO4, LRRC46, CCL27, HAMP, SMAD3, OPRK1, EXTL1, RETNLB, GET4, CYP1A1, TTBK1, TIGIT, SCN3A, MAEL, ABCA13, CARD6, IER5L, DMTN, SLFN12L, SCGB1A1, MAGEB17,
C2orf66, KAZALD1, CBX8, KLHDC8A, BCL2A1, ZNF497, MOS, MYH7B, TSPAN19, SERPINB8, GBX1, LRRN4, MAGED4B, TPPP2, FAM209A, MUC13, NIT2, CHI3L1, KLK15, TSEN54, PTPN22, TH, ZC3H12D, EIF4E1B, GUCY2F,
NWD2, PCDHGA11, PRSS21, ACADL, CD3D, PSD2, TMEM52B, GHRH, SPINT4, ATOH1, SLC37A2, DRP2, CACNG1, TNS4, LCN15, ELK3, RGPD3, TTLL9, LGR6, MMP28, CHRDL2, FOXG1, STOML3, GPBAR1, GLT6D1,
FUT5, KCNJ15, OR56B1, CCNO, A1CF, CYP3A43, TNMD, PIK3C2G, ZFYVE19, TTC38, ASPH, CYB561A3, DNAJC6, RRAGB, WWTR1, METAP1D, IGF2R, DPF1, TMEM185B, VPS4B, IL6ST-DT, NBPF10, SEC61A1, PTPRF, CHST12,
PRPSAP2, ZBTB40, ZNF317, TGIF2, YWHAG, TMEM200B, RHOB, SMG8

Decreased expression (85):
C19orf18, OR52A1, RFESD, PEMT, TMBIM1, GRID2, SLC9B2, CSNK1G2, MRPS31, RBFA, BFAR, PCP4, C8orf58, PCDHA4, VRK2, MID2, NUDT5, FAM3C, YJEFN3, CELF4, C1QTNF12, TGFB3, TPGS1, ENTR1, CTSF,
DCTN5, C1QBP, EPB41L2, MAP10, RALBP1, GCNT7, PCBP4, DLGAP2, GOLGA6L10, PREP, AFAP1L1, CERS5, BTBD8, EIF4A3, ODF2, SLC24A3, SELENOT, ZDHHC22, SIGMAR1, SERPINA10, CRYL1, BCAR1, TMEM190, SCN2A, MEOX2,
RUNX3, CMAS, KL, KNOP1, KIRREL2, UBE2U, NOS2, TMIGD3, FZD9, NAP1L5, IFIH1, CLIC5, F11, LRRIQ3, CD53, IL21R, PRPH2, OR4D1, GPR179, IL17D, CA9, HSBP1L1, SLCO1B1, COL15A1, SLC44A5,
BRPF1, RNF39, GAD1, FGF4, DHRS4, TMEM181, ITGAM, NDUFV3, ZNF513, MAN1B1
